# GSE143994_0_v_1_ythdf1_human

Organism: Homo sapiens
Source: Harmonizome dataset RummaGEO Gene Perturbation Signatures
Set type: gene perturbation
Association: gene-gene perturbation associations by differential expression of genes across RNA-seq samples from NCBI GEO
Measurement: gene expression by RNA-seq

hek293 control total rnaseq wild type cell line human embryonic kidney cells vs hek293 y1 ko tt(nascent) rnaseq ythdf1 / cell line human embryonic kidney cells (RummaGEO, )

Increased expression (207):
ANKRD36, PKNOX2, ZNF148, ZNF460, FANCL, COQ10B, H2BC12, PLD5, TAS2R31, LPAR6, ACTL7A, PARD6B, AHR, USPL1, KCNB1, NPIPB2, CFLAR, ZYG11A, RC3H2, NMNAT3, BLOC1S6, GLIPR1, B3GALT2, LCORL, INTU,
LRIF1, GASK1A, OR14J1, OTUD4, PPP1R15B, MAB21L3, ARID1B, FNIP1, KAT7, RTTN, TVP23C-CDRT4, H2BC4, TOR1AIP2, H2AC11, ZNF100, NFXL1, NPIPB13, CERT1, CLEC1B, H2BC26, H1-2, PTCH2, OTX2, FCGR2B, ABL2,
NABP1, AIM2, TENM1, P2RY13, TRIM61, GLRA1, ZNF268, ZNF195, PPP3CA, APCDD1L, TMEM107, CHIC1, REL, RAB3GAP2, TAOK1, TRIM59, INTS6, KLHL28, TYW5, PTBP2, MDM2, GDAP2, ZNF471, SLC60A2, ID2,
HBB, AIPL1, KIAA1328, CTHRC1, SLFN13, TET1, HTRA4, DDX60L, ZNF283, AKR1C1, PHC3, NOPCHAP1, OR6B1, WEE1, RABGGTB, CTC1, NAV3, H4C15, SLC10A7, PLN, OPHN1, CDC27, ERCC8, LRIG2, EPC1,
HMGCR, H2AC12, USP48, SLITRK5, DNAJB14, ELK4, DCAF4L1, PDIK1L, CHRNG, ZNF426, GBP5, ANXA13, FCRLB, CDC37L1, RARRES1, APOBEC4, ERCC4, FAM217A, MBD5, HLA-DQA1, GPR183, BARD1, VCPKMT, ARL5B, FCN1,
N4BP2L2, KMT2E, ADAM32, FANCM, SOCS6, TAS2R3, RAB33B, SMLR1, MARCHF7, ZBTB10, NPAT, IFRD1, VIL1, NRIP1, LXN, H1-3, ZNF804A, SMIM18, H2AC7, NEDD4, DGKE, OR14L1, RGS18, RNF217, POMK,
ZFX, RC3H1, NFIA, ZZZ3, H2BC21, ZNF780A, DCLRE1C, SLC30A1, H2AC4, ZNF430, GRPEL2, ARL14EP, DYRK1A, GPR21, ZNF644, TET2, ZNF483, TBL1XR1, ZNF506, TAF1D, TIGD1, TRPS1, ZNF493, GPR135, MUC21,
MDM4, ZC3H12C, F5, TRNT1, ADGRF1, STXBP5L, BAG4, SCAI, DMTF1, PAPOLB, HSD17B2, SAMD9L, TM2D3, RBM14-RBM4, ZNF814, FGF13, AGO3, CLIP4, KLRD1, ZFAND5, RPAP2, ATP5MGL, CEP295, OMD, USP37,
CYP3A5, FBXO30, TMEM161B, ECM2, FBXO15, H3C7, CFAP251

Decreased expression (791):
AARS1, AATF, ACIN1, ACO1, ACSS1, ACTR1A, ADAM15, ADGRL1, ADI1, ADIPOR1, ADRM1, AFG3L2, AGBL5, AGPAT1, AGPAT3, AGRN, AIFM1, AK1, AK2, AK4, AKAP1, ALDH16A1, ALDH18A1, ALDH1B1, ALDH9A1,
AMZ2, ANAPC5, ANKS6, ANP32E, ANXA2, ANXA5, ANXA7, AP1B1, AP2M1, AP3D1, APEH, APEX1, APH1A, APMAP, ARF3, ARF4, ARHGEF18, ARIH2, ARL6IP5, ASF1B, ASPNAT, ATAD3A, ATG13, ATG9A, ATN1,
ATP13A1, ATP1A4, ATP1B3, ATP5PB, ATPAF1, ATXN7L3, AUP1, AXIN1, B4GALNT4, B4GAT1, BACE2, BAG6, BCCIP, BCL2L13, BET1L, BMS1, BPGM, BRD7, BRSK2, BTBD1, C9orf78, CA2, CALM1, CALU, CAMKK2,
CAMTA2, CAPN2, CAPZA1, CARM1, CBLN1, CBX1, CBX2, CCAR2, CCDC47, CCDC86, CCNG1, CCNI, CCT2, CCT3, CCT5, CCT8, CD276, CD320, CDC20, CDC25B, CDK16, CDK2AP1, CEP250, CERK, CERS2,
CFH, CHCHD3, CHD3, CHMP5, CHPT1, CIZ1, CKAP4, CLN6, CLPTM1, CLPTM1L, CLSTN1, CMPK1, CMTR1, CNBP, CNFN, CNN3, COCH, COG4, COL26A1, COL6A1, COLGALT1, COPG1, COQ8A, COQ9, CORO1B,
CPOX, CPSF1, CRTAP, CS, CSDE1, CSNK1D, CSNK1E, CSNK1G2, CSPG5, CSTF2, CTDSP2, CTNNA1, CTNNB1, CTNNBL1, CTTN, CTU2, CUL4A, CWF19L1, CYFIP2, DARS1, DAXX, DAZAP2, DBNDD1, DCAF11, DCTN1,
DDB1, DDOST, DDX23, DDX24, DDX27, DDX41, DDX49, DDX54, DDX56, DEGS1, DENR, DESI2, DFFA, DHCR7, DKC1, DLST, DNAAF3, DNAAF5, DNAJA3, DNAJC11, DNASE2, DNM2, DPF2, DSTN, DUS3L,
DVL2, DYNC1I2, E2F1, E2F4, EFTUD2, EI24, EID1, EIF1AX, EIF2AK1, EIF2B1, EIF2B5, EIF2S1, EIF2S2, EIF2S3, EIF3B, EIF3C, EIF3H, EIF3J, EIF4B, EIF4H, EIF5B, ELAC2, ELOVL1, ENOPH1, ENTPD6,
ENTR1, ENTREP3, EPHB4, ERBB2, ERCC2, ERGIC1, ETF1, EWSR1, EXOC4, EZR, FAAP100, FAM131B, FAM133A, FAM171A1, FAM32A, FANCA, FANCI, FARSA, FBRS, FBXL19, FBXW5, FDFT1, FGFR3, FHIP2B, FHOD1,
FKBP9, FLII, FLOT2, FLT4, FLYWCH2, FN3KRP, FNBP1, FNDC1, FOXM1, FOXP4, FSTL1, FTSJ3, FUS, FXR2, FXYD6-FXYD2, GANAB, GART, GATAD2A, GDI2, GET3, GFY, GGT7, GHITM, GIGYF1, GIPC1,
GIT1, GLB1, GLDC, GLG1, GLO1, GLOD4, GLUL, GNAI2, GNB1, GNL1, GNL3, GNPAT, GOLM1, GPS1, GRB10, GRB2, GRID1, GRK2, GRK6, GRWD1, GTPBP3, GTPBP4, GYPC, HABP4, HADH,
HADHA, HADHB, HAT1, HDAC1, HDAC2, HDLBP, HIGD1A, HM13, HMGB2, HMGN4, HNRNPA0, HNRNPA3, HNRNPAB, HNRNPC, HNRNPD, HNRNPH3, HNRNPK, HNRNPL, HNRNPM, HNRNPUL1, HOXB9, HOXC10, HPS1, HSP90AB1, HSP90B1,
HSPA1B, HSPA4, HSPA5, HSPD1, HTATSF1, HYOU1, ICMT, IDH3A, IDH3B, IFRD2, ILK, ILRUN, IMMT, IMPDH1, INSYN1, INTS1, INTS11, INTS14, IPO4, IQGAP3, IRAK1, ISOC1, ITM2B, ITM2C, JAG2,
JMJD4, JPT2, JUP, KARS1, KAT2A, KDELR2, KDM1A, KHDRBS1, KHSRP, KIAA0930, KIAA1191, KIF1C, KIF2C, KIF4A, KIFC1, KLC3, KMT5A, KRI1, L3MBTL2, LAMP1, LAPTM4A, LAS1L, LDB2, LDHD, LEMD2,
LETM1, LITAF, LMNB2, LOC102724560, LPCAT1, LRIG1, LRP10, LSR, LTA4H, LTV1, LUC7L2, LYPLA1, LZTR1, M6PR, MACROH2A2, MAGED1, MAN2B1, MAN2C1, MAP3K10, MAP7D1, MAPK8IP1, MAPKAP1, MAPKAPK2, MAPRE1, MARCKS,
MARS1, MAZ, MBOAT7, MCM3, MCM5, MCM6, MED24, MED25, MGAT4B, MGRN1, MKNK2, MLLT1, MORF4L1, MORF4L2, MOV10, MPP2, MPZL1, MRPL3, MRPL49, MRPS27, MSRB1, MTA1, MTA2, MTCH1, MTCH2,
MTHFD1, MTHFD1L, MTHFD2, MTIF2, MTSS2, MUSK, MXD4, MYBL2, MYO1E, NACC1, NADK, NAE1, NAP1L4, NARS1, NASP, NAT10, NCKIPSD, NCLN, NCS1, NDRG1, NECAP2, NEFL, NFE2L1, NHERF1, NHSL3,
NIBAN2, NIPSNAP1, NLGN2, NOMO1, NOMO2, NONO, NRDC, NSFL1C, NSMF, NUCB2, NUCKS1, NUDT16, NUP37, NUP62, NUP93, NXN, OAT, OTUD5, PABPC1, PAICS, PALD1, PBX2, PCBP1, PCGF2, PCNP,
PCYT2, PDCD4, PDIA3, PDIA4, PDIA6, PDLIM1, PEMT, PERP, PES1, PFKL, PFKM, PGAM5, PGM1, PGRMC1, PHF5A, PHKA1, PI4KA, PIGS, PIK3R2, PIM3, PINK1, PITPNA, PKN3, PLAT, PLBD2,
PLCB3, PLEKHH3, PLEKHM2, PLK1, PLSCR3, PLXNA3, PLXNB2, PMPCA, PNKP, POLD1, POLDIP2, POLDIP3, POLE3, POLL, POLR1A, POLR1B, POLR2G, POLR3H, POMGNT1, POMGNT2, POU4F1, PPIC, PPIF, PPIL1, PPM1G,
PPP1CB, PPP1R11, PPP1R12C, PPP2R5C, PPP6R1, PPT1, PRC1, PRCC, PRDX3, PRKAG1, PRKCA, PRMT1, PRMT2, PRMT5, PRNP, PRPF19, PRPF38A, PRPF6, PRPS2, PRR14, PSAT1, PSIP1, PSMB2, PSMC5, PSMD10,
PSMD11, PSMD2, PSMD3, PSMF1, PTGFRN, PTK7, PTP4A2, PTTG1IP, PWP2, PXDN, PYGL, QARS1, RAB11FIP3, RAB1A, RAB1B, RAB31, RAB40C, RAB7A, RAD23A, RAD54L, RANGAP1, RARG, RARS1, RBBP4, RBBP7,
RBM19, RBM23, RBM3, RBM38, RBM8A, RCAN2, RCC1, RCC1L, RCC2, RCN1, RECQL4, REPIN1, RFC5, RFLNB, RFX5, RIC8A, RNF123, RNF26, RPAP1, RPN1, RPN2, RRAGD, RRM1, RRM2, RRP1B,
RSL1D1, RSL24D1, RTCB, RTF2, RTN4, RUSC1, RUSF1, SAMM50, SAPCD2, SAR1A, SARAF, SARS2, SBNO2, SCAP, SCARB1, SCMH1, SCO1, SCOC, SCRIB, SCYL1, SDF4, SDHA, SDHB, SEC24C, SEPHS1,
SEPTIN2, SEPTIN6, SEPTIN9, SEZ6L2, SF1, SF3A3, SF3B2, SF3B4, SFTPA2, SFXN1, SH3GL1, SHISA8, SHMT1, SHMT2, SIGMAR1, SLC25A21, SLC25A23, SLC27A4, SLC29A1, SLC35A4, SLC35B2, SLC38A1, SLC39A1, SLC39A8, SLC44A2,
SLC4A2, SLC5A6, SLC6A8, SLC7A5, SLU7, SMARCA1, SMARCA4, SMARCD1, SMG5, SND1, SNRNP40, SNW1, SNX17, SNX3, SORD, SPARC, SPATA20, SPOUT1, SRF, SRFBP1, SRP9, SRRT, SRSF3, SSB, SSH3,
SSR1, SSRP1, ST13, STAT5B, STEAP3, STIP1, STK11IP, STRN4, STT3A, SUCLA2, SUCLG2, SUMO2, SUPT5H, SURF4, SURF6, SYCE1L, SYCP2, SZRD1, TAC4, TACC3, TAF15, TARDBP, TARS1, TARS2, TAX1BP1,
TBC1D16, TBL3, TCEA1, TCEAL4, TCF19, TCF7L1, TCOF1, TCP1, TEAD2, TFDP1, TFE3, TGIF2, THOC5, THRAP3, TIMCC, TIMM23, TIPRL, TKT, TLNRD1, TM7SF3, TMBIM6, TMED10, TMEM109, TMEM123, TMEM214,
TMEM230, TMEM259, TMEM63B, TMEM94, TMX2, TMX4, TOMM20, TOMM40, TONSL, TOR2A, TP53, TPD52, TPD52L2, TPM3, TPM4, TPMT, TPX2, TRIM26, TRIM28, TRIM65, TRMT10C, TRMT2A, TSPAN17, TSPAN3, TTLL12,
TTYH3, TUBA1C, TUBG1, TUBGCP6, TXNDC5, TYK2, TYMS, U2AF2, UBA1, UBAC2, UBE2E1, UBE2G2, UBE2L3, UBE2N, UBL4A, UBLCP1, UBQLN4, UBTF, UCK1, UFC1, ULK3, UNC45A, UQCC1, UQCRC2, USP39,
USP5, UTP18, UTP6, VAC14, VARS1, VASH1, VBP1, VDAC1, VDAC2, VHL, VPS26B, VTI1B, WARS1, WBP11, WDR45B, WDR5, WDR59, WDR6, WDR77, WLS, XPNPEP1, XPO5, XRCC1, XRCC3, XRCC5,
YARS1, YBX3, YIPF3, YTHDF1, YWHAB, YWHAQ, YWHAZ, ZCRB1, ZDHHC3, ZMIZ2, ZMYM3, ZMYND19, ZNF282, ZNF316, ZNF395, ZWINT

Study: GSE143994
Link: https://rummageo.com/term-search?q=GSE143994
